Gene set: CPC008 A375 6H-ncgc00165208-01-10.0
Species: Homo sapiens
Database: Enrichr library LINCS L1000 Chem Pert
Set type: genes differentially expressed after treatment with a drug or compound
Resource: https://clue.io/

Up-regulated or higher (46):
- ADAP2 (ArfGAP with dual PH domains 2)
- ADRA1A (adrenoceptor alpha 1A)
- ART3 (ADP-ribosyltransferase 3 (inactive))
- ASGR2 (asialoglycoprotein receptor 2)
- AURKA (aurora kinase A)
- BAX (BCL2 associated X, apoptosis regulator)
- BLMH (bleomycin hydrolase)
- CBL (Cbl proto-oncogene)
- CCR1 (C-C motif chemokine receptor 1)
- CD4 (CD4 molecule)
- CDK16 (cyclin dependent kinase 16)
- CFH (complement factor H)
- CIB2 (calcium and integrin binding family member 2)
- COL6A3 (collagen type VI alpha 3 chain)
- CTBP1 (C-terminal binding protein 1)
- DKC1 (dyskerin pseudouridine synthase 1)
- DLEC1 (DLEC1 cilia and flagella associated protein)
- EIF2B3 (eukaryotic translation initiation factor 2B subunit gamma)
- EIF2D (eukaryotic translation initiation factor 2D)
- FAM53C (family with sequence similarity 53 member C)
- FOXC2 (forkhead box C2)
- FZD1 (frizzled class receptor 1)
- GABBR1 (gamma-aminobutyric acid type B receptor subunit 1)
- GNAQ (G protein subunit alpha q)
- GOLGB1 (golgin B1)
- GTF2E2 (general transcription factor IIE subunit 2)
- HAB1
- HLA-DRA (major histocompatibility complex, class II, DR alpha)
- INHBE (inhibin subunit beta E)
- LSM14A (LSM14A mRNA processing body assembly factor)
- NOL7 (nucleolar protein 7)
- NPHS2 (NPHS2 stomatin family member, podocin)
- NPM1 (nucleophosmin 1)
- NRG1 (neuregulin 1)
- OGDH (oxoglutarate dehydrogenase)
- P4HA2 (prolyl 4-hydroxylase subunit alpha 2)
- PLXND1 (plexin D1)
- PRKCQ (protein kinase C theta)
- PSMG1 (proteasome assembly chaperone 1)
- PTPRF (protein tyrosine phosphatase receptor type F)
- RMC1 (regulator of MON1-CCZ1)
- SKP1 (S-phase kinase associated protein 1)
- TMEM230 (transmembrane protein 230)
- ZNF783 (zinc finger protein 783)
- ZNF91 (zinc finger protein 91)
- ZNHIT2 (zinc finger HIT-type containing 2)

Down-regulated or lower (65):
- ABHD6 (abhydrolase domain containing 6, acylglycerol lipase)
- ACBD3 (acyl-CoA binding domain containing 3)
- ACTR2 (actin related protein 2)
- AKT1 (AKT serine/threonine kinase 1)
- AKT3 (AKT serine/threonine kinase 3)
- ALDH3B1 (aldehyde dehydrogenase 3 family member B1)
- AMIGO2 (adhesion molecule with Ig like domain 2)
- ANK2 (ankyrin 2)
- ANKRD12 (ankyrin repeat domain 12)
- ANXA2P1 (annexin A2 pseudogene 1)
- ANXA2P2 (annexin A2 pseudogene 2)
- AP2S1 (adaptor related protein complex 2 subunit sigma 1)
- ASB4 (ankyrin repeat and SOCS box containing 4)
- ATP2A3 (ATPase sarcoplasmic/endoplasmic reticulum Ca2+ transporting 3)
- ATP6V1D (ATPase H+ transporting V1 subunit D)
- B3GALT1 (beta-1,3-galactosyltransferase 1)
- BCL10 (BCL10 immune signaling adaptor)
- CAPN1 (calpain 1)
- CBS (cystathionine beta-synthase)
- CCNH (cyclin H)
- CD3E (CD3 epsilon subunit of T-cell receptor complex)
- CDHR1 (cadherin related family member 1)
- CDKN2D (cyclin dependent kinase inhibitor 2D)
- CPSF7 (cleavage and polyadenylation specific factor 7)
- CRY2 (cryptochrome circadian regulator 2)
- CTSL (cathepsin L)
- DEFB1 (defensin beta 1)
- DTNA (dystrobrevin alpha)
- DUSP3 (dual specificity phosphatase 3)
- EFHD1 (EF-hand domain family member D1)
- EIF3M (eukaryotic translation initiation factor 3 subunit M)
- GABRR2 (gamma-aminobutyric acid type A receptor subunit rho2)
- GART (phosphoribosylglycinamide formyltransferase, phosphoribosylglycinamide synthetase, phosphoribosylaminoimidazole synthetase)
- GCLC (glutamate-cysteine ligase catalytic subunit)
- GRIN1 (glutamate ionotropic receptor NMDA type subunit 1)
- GTF3A (general transcription factor IIIA)
- HAVCR1 (hepatitis A virus cellular receptor 1)
- HFE (homeostatic iron regulator)
- HIP1R (huntingtin interacting protein 1 related)
- HNRNPH2 (heterogeneous nuclear ribonucleoprotein H2)
- ITFG2 (integrin alpha FG-GAP repeat containing 2)
- KCNA6 (potassium voltage-gated channel subfamily A member 6)
- KCNK15 (potassium two pore domain channel subfamily K member 15)
- KNG1 (kininogen 1)
- LIMCH1 (LIM and calponin homology domains 1)
- LMO4 (LIM domain only 4)
- MAU2 (MAU2 sister chromatid cohesion factor)
- MTCL1 (microtubule crosslinking factor 1)
- NALF2 (NALCN channel auxiliary factor 2)
- NR3C1 (nuclear receptor subfamily 3 group C member 1)
- NRIP3 (nuclear receptor interacting protein 3)
- OR10J1 (olfactory receptor family 10 subfamily J member 1)
- PCM1 (pericentriolar material 1)
- PDE4DIP (phosphodiesterase 4D interacting protein)
- PKLR (pyruvate kinase L/R)
- POP4 (POP4 ribonuclease P/MRP subunit)
- PRP4K (pre-mRNA processing factor kinase PRP4K)
- RAB11FIP2 (RAB11 family interacting protein 2)
- RBKS (ribokinase)
- RPL18 (ribosomal protein L18)
- SOX11 (SRY-box transcription factor 11)
- TEX264 (testis expressed 264, ER-phagy receptor)
- WNT7A (Wnt family member 7A)
- WSB2 (WD repeat and SOCS box containing 2)
- ZNF132 (zinc finger protein 132)
